Organism: Homo sapiens
Source: Harmonizome dataset LINCS L1000 CMAP Chemical Perturbation Consensus Signatures
Set type: small molecule perturbation
Association: gene-small molecule associations by differential expression of gene following small molecule perturbation
Measurement: gene expression by L1000 assay

Increased expression (205):
CSNK2A2 ZNF16 RPS28 TIAL1 SCNM1 GP1BA GYS1 GID8 GATA2 STIMATE TRANK1 CHRNA2 PRSS23 CILP APOC2 TNF IRAG2 GMPR2 ZNF337 ATP7B NUP133 PLEK ANAPC15 IGBP1 SFXN1
CDC25A ZNF335 TTC39A ABRAXAS2 PLN PTPN1 ECSIT CDH3 SNAP91 UBE2C CAPN3 ACVR2B LYN TYW1 GNAO1 UVRAG REEP2 BECN1 RGS13 BCL7A NDUFS3 CCR2 GNB5 CNP NFRKB
HLA-DOB GATA3 PRKAR2A IFIT5 RPS11 OSGIN1 USP20 CEBPA SLC66A2 BLMH TRIM21 SLC35D1 AMOT RPL36 MYBPC3 CCDC81 ANKRD46 SLAMF8 PLCG2 BCL11A H2AX FBXL2 GPNMB MRPL4 PTDSS2
BAZ1B KIF25 RNF115 CEP131 SPDEF RPL14 CD79B NDC1 TARBP2 HMGB1 TERF2 RERGL SPP1 AURKA MKI67 SNRNP25 PEX5 NEDD8 ORC1 DZANK1 KMT2A NOX4 NPLOC4 DPP6 LINC00623
NSF GMEB1 PBRM1 RAB15 TUSC2 RTP4 SELP SEMA6C BCS1L STMN4 ALOX5AP C3 EPHA4 CXCR3 CLEC5A ZNF124 TOX4 PLPP1 NKRF FBRS SLC25A38 CEP43 IFT88 CCT3 JUN
ZHX2 WIPF2 PRY DNAH7 EIF3G ZMPSTE24 PAX8 CYP7B1 PSMC1 AHCY RAB27A PFDN1 HOXC8 DCP1A LYL1 RIC8A ADRM1 YJU2 PPP1R7 PDZK1 ATP2B3 TOR1A PLA2G2D FBXO42 MYOM1
NPEPPS SESN1 ILF3 ENTPD6 FOCAD TDRD7 CCP110 HARS1 ACSM5 MYCBP2 SIGLEC15 SASH3 LIN7B CHD1L ALOX5 RPL29 RNF128 SOD1 MAPKAPK3 CD74 PUDP HERC5 THAP3 POLR2L ABCB6
FANCA MCM7 NOTCH4 FES VAV1 ZNF384 USH1C ABCC5 MRAS HIGD2A RABGGTA AURKC ANGPTL4 CD84 PSMB5 TAF4 SPAG4 CPSF4 CCL4 NUP98 PRTN3 SLC44A4 VTI1B CRYGB ZCWPW1
KCNJ15 TAGLN3 C2CD2 C3AR1 CCR5

Decreased expression (232):
PTPRZ1 LAMB1 LIMCH1 HIF1A NPR3 NES TMA16 HSP90B1 CCDC181 PAGE1 MSMO1 RORB ATG3 XBP1 IBTK IL1A FDPS AFAP1 UBE3B PNPLA3 MAGEA1 DUSP6 GNG12 ITPRID2 GREM2
GLI2 CYP51A1 KCTD12 SDC3 IL17RC GNS SENP7 GLP2R GUF1 DOCK10 LAPTM4A HMGCS1 THAP9 SPCS3 HTR7 AGGF1 WLS RTN4 MAP1B PDS5A KDR PEX26 SEPTIN9 ABCD2 GABRA2
IL17B ADGRA2 DHCR7 RASAL2 KDELR3 CYB5R2 OLFML3 MBTPS1 MOCOS ERVMER34-1 PTP4A3 SDF2L1 S100A6 LDLR RIOX2 SLC6A9 HBE1 TPBG CCL23 METRN NEAT1 GANAB SSBP2 RAB21 MINDY3
GPR20 SGSM3 RAB28 TLL1 DMP1 ASB9 BCL3 LPAR4 RTL8A CBLL1 CCNJL TLR6 SEC63 DAP PDE6C AVPR2 PEG10 RAB9BP1 QTRT2 DPYSL2 HMGCR HERPUD1 UBE2K BCL2L13 SEPTIN10
COTL1 SLC2A6 PCDHGC3 RO60 DDX19A SLC33A1 PDIA6 FETUB FJX1 TBC1D19 MVK ZNF749 TSPAN2 TMED7 ADD3 RET ZNF440 EML2 ARMCX3 MDFIC MEX3C MAGEC1 DZIP3 RFPL1 SAGE1
ETNK2 EFCC1 HSPA5 TAF1A RAB7A TMEFF1 PDC GNGT1 CD34 SPICE1 ARHGEF26 SGCG PLAC1 DDIT4 NDFIP1 SRP9 JMJD1C ADAM2 RIPOR1 GLRA1 SMARCA1 HEPH FOXL2 FST KCNIP1
GPR87 DENND2A SLC6A4 ASCC3 STMN3 HNRNPA2B1 ASPHD1 BCAT1 ZNF471 GOSR2 SOX18 DGKE TNFAIP1 MAGEA12 DNASE1 BLZF1 CRYBA4 SCARB2 CYSLTR1 SCPEP1 FBXW2 OPN3 ETS1 AMELX HSPBAP1
PITX2 EDIL3 ARID5B STX6 SGCE FEZ2 MACF1 G6PD NCK2 ESRRB ARHGEF40 CHST7 ZFP69B H2BC11 XPOT ZNF550 RNF32 FH PPP1R37 ERBIN NCALD DCC RNF13 NOAZFP TCP11L1
HNRNPA3P1 MAPK8IP1 ZNF814 HERC2P3 GPR15 ADCY7 SLC12A2 MTTP WWTR1 SCRN3 FAM131A FUS FOXF2 ITGB1 CHMP3 SOX14 TUSC3 BPESC1 AGAP1 FDFT1 IL11 TRDMT1 CHRM3 JPH2 P2RX4
SCN11A NEUROD1 SOX5 LAMB4 ZNF81 DDX5 IL36G

Gene set: BRD-K79781106
